Organism: Homo sapiens
Source: BioGRID ORCS
Library: Brunello (human) (CRISPRn, knockout, Cas9)
Format: Pool, negative selection
Genes scored: 1655
Analysis: STARS
Study: Cai W (2022), PMID 35657206

Hits (1655):
RPS20, DPH3, POLR3H, NDUFB9, RPAP2, RPL24, EIF4E, RBM39, PSMB2, RPL11, TCP1, TUBA1C, TRAPPC11, SRSF7, ITGAV, CHD4, SPC24, PSMA6, BIRC5, ARPC2, MSL1, OR5K4, YPEL5, PET117, RPL39,
GTF2H2C, U2AF1, GAR1, SDAD1, NAA15, TAF2, ECD, AADAC, SLC35D4, CUL4B, CCT8, TANGO6, TBC1D3I, HEATR1, MAT2A, RPL30, SKP2, NFS1, RAB18, PSMA5, PRELID1, PPP2R2A, HSPA13, PWP2, DDX47,
PSMD11, TBL3, NCAPD3, EIF4A1, BCL2L2-PABPN1, MRPL18, RPL34, LYST, WASHC1, PMPCB, BRAP, ZCRB1, NARS1, PRMT1, BUB3, RPL17-C18orf32, USP36, EXOSC9, RRP12, PSMC5, KIF11, CCAR1, STRAP, HRH4, RAC1,
RAB10, SSB, GTPBP4, SKA1, COX17, SYNCRIP, LTO1, BANP, YY1, CLYBL, UQCRB, DDX21, MYH9, ZMYM1, DYNC1I2, TPX2, GINS3, FAM162A, NUP107, FARSA, PRMT5, DBR1, RBM8A, COQ8B, TPRKB,
SRSF1, DNMT1, RPL21, RAD51, ISCU, RPL6, SF3B1, RUVBL1, CCT2, MGRN1, GOSR2, CYC1, RPL9, CABYR, CRYZL1, NUBP1, MARS2, CCNB1, PEX26, PHB2, PTK2, MED21, NAA50, ARHGEF28, ZC3H11A,
EIF3H, HDAC3, PRPF38B, TUBB, IPO5, FOXRED1, ATL2, ZPR1, TULP4, PSMD6, RPL35, RPS27A, CLTC, POLR2G, CPSF6, USO1, TEDC1, DLD, RRM1, SEPTIN7, DHX15, RNPS1, NPC1, METTL17, ILF3,
IMPACT, TAFAZZIN, TOPBP1, POLRMT, PDPK1, PCBP1, CDK1, PPP4R2, AK6, NUF2, RPL31, IPO13, DMAC1, TINF2, SNAPC4, UHRF1, DDX54, C3orf38, MECR, RPL10A, RPS8, ANKLE2, SF3B3, UBA2, MYL6,
CABIN1, NUP155, YEATS4, CARNMT1, PSMC3, ROCK1, SSR2, LAMTOR3, TXN2, HAUS5, HSPE1, SENP6, TIMM9, NCBP1, POLE, RNGTT, RPS6, DR1, SUMO2, DNAJC11, NDUFS5, CLP1, SUGP1, ROMO1, ZBTB2,
MPHOSPH6, COA7, POLR2F, TFB2M, CDK7, TIPARP, SARS1, GMPPB, RABGGTB, SOD1, RPS29, SNRPD1, ATP5PD, PRPF38A, ARPC3, RANGAP1, MCM3, PRPF40A, RPS26, CDC7, HAUS3, MED15, PMVK, CDC45, SRSF2,
KPNB1, CCT7, RSL24D1, SCRN2, OR6C68, GFM2, RTF2, PAPOLA, COPS6, ORC6, RPS25, SNRPF, CCM2, PPIAL4A, XRCC3, KIF18A, UBA3, ALG11, MRPL55, TBC1D3K, ELAC2, POLR2L, FBXW11, HSPD1, POLR3K,
NCKAP1, PTPRC, TBC1D3D, ALG2, RAP1B, NCBP2, ANAPC5, MRPL51, SF3B5, PRORP, HSD17B10, COP1, RPL27, URB2, ZNHIT6, MESD, POLR2B, CYCS, CDK6, TPI1, ECT2, STUB1, RARS1, TRIO, RPL18,
NKAPD1, NOP58, ANKHD1, ATP6V1B2, MASTL, EIF6, PPIE, SRD5A3, SSRP1, YARS2, CPSF4, BARD1, TFAM, DYNLL1, MED10, IARS2, ZNF626, RPL37A, TRIM37, PDXK, MRPS9, PYROXD1, EIF2S1, RPL26, ZNF540,
ZNF736, ATP5PB, DHX36, GTF2A2, RPLP0, SAMM50, ORM2, NDUFA2, TAS2R13, RMC1, FDPS, SNRPG, SHLD1, SACM1L, RPL14, HARS1, UBA1, NUBP2, GTF2B, LSM6, RER1, PPP4C, CCT6B, MFAP1, CENPW,
APEX1, NOP2, CSNK1A1, PTPA, AFG3L2, VARS2, CLCC1, NUP160, POLD3, THOC2, RNLS, DDX19A, RBM19, ZNF597, RPS23, NR3C2, SLC25A26, EIF2B1, TBC1D3L, OR5AP2, ATP1A1, NBPF15, TRMU, RPP21, NARS2,
H3-3A, POTEF, EIF5A, CENPF, NPM1, FOXM1, LSM7, GINS2, ELP4, COX11, SLF2, PDE12, RPL10, MITD1, MARS1, POLR2J, RPS6KB1, TRMT112, UBA52, TUBD1, DDX10, DNA2, METTL16, DAD1, HEMK2,
PSMB3, PDCD2, PPP2R1A, DCLRE1B, PARS2, HCFC1, RSU1, GINS1, CENATAC, SEC63, TLK2, RAB3GAP2, NACA, BEST3, CSTF3, TUBGCP3, PFDN6, RPL27A, SYS1, TGFBR1, DDX56, HARS2, CHAF1B, SRP54, DENR,
FERMT2, DDX5, DONSON, BTBD3, POLD2, MIS18A, NBPF11, TLN1, SLC30A9, DCTN6, RIOK3, CEP19, TFDP1, SNRNP40, NUBPL, AQR, PSMD1, BOD1L1, APH1A, U2SURP, SCD, SINHCAF, ZNF521, TBCA, HSPE1-MOB4,
HAUS4, SELENOI, SNRPA1, ATP6V1A, RPL41, VMP1, NPIPB3, ZNG1A, MFN2, FSHR, CENPU, ALG13, RPSA, PSMG2, RPRD1B, TAF6, PRAC1, IGBP1, EIF3B, TRMT5, CTC1, TERF2, TTK, NSMCE2, ARHGDIA,
RPL7, HSPA5, H3C15, RLIG1, CCT4, PGGT1B, ARMC7, TRRAP, YARS1, DHX9, RFC4, CCDC170, RBM17, LINC02898, POLR2A, PLK1, PEX6, PIGK, C2CD4B, NPIPB5, PRPF8, METTL1, TACC3, GTF2H2, MAK16,
POLR1A, RFC1, RPS4X, TRPC5OS, SMNDC1, H3C14, CEP128, DCAF13, RPLP2, KPNA6, PPP1R11, CIAO1, NUP88, POU5F1, ARL5B, TMEM41B, C19orf53, RAD17, TAS2R10, AKT3, TOP2A, FAM133B, ZNHIT2, ELMO2, SNAPC3,
PSMA3, NDUFV1, DDX46, GOLGA8K, GNG11, UTP20, ILF2, RPL35A, AATF, POLR1F, POC5, NHLRC2, ING3, FBXO5, KIF14, UCHL5, NOL4, PSMA4, RPL15, EMC7, RPS9, EFL1, GGPS1, RHOA, EIF3F,
SARS2, PIGP, INTS4, RBM22, MAP2K4, ACTR10, CNTN5, ATP5F1A, GFM1, CCDC137, MRPL11, ABCB7, WDR89, PNO1, EIF2B4, IARS1, CARM1, SPC25, SCAP, PHF5A, NOP56, ANKZF1, SEMG2, ILK, RPF1,
SF3B2, CTR9, PSMD13, EIF4G1, CPSF3, TUBGCP2, MRPL17, RBM25, ITGB8, PPP6C, PSMG1, NEDD1, FRS2, TAMM41, RPS3, RAE1, XRCC5, JMJD6, UTP23, OXSM, CRKL, SMU1, IMP4, MRPL20, QARS1,
EEFSEC, NOPCHAP1, ZNF493, LSG1, ELP3, WWTR1, TSR1, RPL32, DHX30, LAMA3, RAB11A, ZMAT1, GPN2, BRIX1, COA6, EXOSC8, SMC2, NDUFAF6, AKAP13, TADA1, GRPEL1, PSMA7, PDRG1, DHX33, ZBTB11,
MCMBP, HSD17B12, DPAGT1, LARS1, ELP2, UFC1, MEMO1, MMS19, KCNMA1, WDR82, OTOL1, COX7C, H2BC26, CEBPZ, CDC23, KDSR, NPIPA2, PGS1, RPS13, ZNF207, SBDS, ISY1-RAB43, PPP2CA, EXOSC4, STIL,
KANSL1L, ZNF35, RPL17, EIF4A3, PPA2, SKA2, FARSB, MED6, PRDM10, AURKA, SPNS1, MARCHF6, U2AF2, AKIRIN1, INO80, LYRM4, SEPHS1, PLSCR1, PAK1IP1, ATP6V0C, NFYC, PSMD14, NOP16, ORC1, RAN,
PSMB7, BRF1, VRK1, HNRNPU, RFX4, NDUFS1, TAF1B, VCP, MRPL4, FANCL, SSBP1, POLR3A, TOE1, MRPL15, MAPRE1, HMG20A, MRPL30, OSTC, MED4, POLR1D, RTCB, NSRP1, IMP3, GBF1, TARDBP,
NPIPB9, ARID4B, ATP6V0B, GPHRA, RHOC, RPF2, NDUFA13, MBTPS2, PPIAL4E, POP1, COPS2, EPRS1, ERH, LINC02210-CRHR1, DUT, KARS1, RPS3A, CCT6A, SFPQ, MAEA, RNF170, LSM5, DIS3, ERICH5, NRBP1,
UTP4, DDX1, POLG2, MMS22L, ETF1, PSMB6, RPS18, PMF1, MALSU1, CPM, MED11, COQ3, CDC73, CTU2, EIF5, SNRPE, GPRASP3, MDM2, NUP98, STT3A, GALNT13-AS1, AARS2, TRMT6, COG3, ATP5F1B,
CCT5, NOL7, GPHRB, KANSL3, MIPEP, SEPSECS, INTS10, SNRNP35, METTL14, TGFBR2, PRR20D, DTL, MRPS23, LONP1, SHOC2, WDR73, RPL8, TERF1, GADL1, XPO1, GNG5, NDUFA6, MRPS35, APOBEC3C, CPSF2,
PLK4, CHCHD2, EIF2S2, TUBA1B, FNTA, WDR74, NSMCE3, CDCA8, TBCE, SPOUT1, TBC1D10B, TBC1D3C, SUPT4H1, RPL12, EIF3I, PTPMT1, PRIM1, GATAD2A, PPP1R8, SNRPD2, TOMM22, RABGGTA, USP17L19, CNOT7, CKAP2L,
RPL7A, COX15, METAP2, UTP6, MSTO1, ZNF98, PSME3, TSC22D2, RCL1, 10896, RNF121, H2AC13, CMTR1, DNAH12, SDHC, MIS12, UVRAG, RPA1, MRPS18A, NAA20, PIGX, NUP35, RRP1, SNRPD3, SF3B4,
THAP1, AASDHPPT, EIF2S3, RECQL, STT3B, NCAPG, UBB, HSPA9, TTC14, EIF5B, TAF1, TSR2, TTC39C, USP37, DCAF12, B3GALT6, ATAD2B, SASS6, PTCD3, RWDD4, GNL3, STN1, TTC1, MTPAP, UTP3,
LLPH, NUTF2, ZBED8, ATP6V0D1, PKMYT1, CD300LG, ST3GAL6, PELP1, LSM2, BUD31, NCAPD2, RPL19, TUBB4B, DCPS, MTOR, EXOC2, OR2T3, DLST, NDUFAF4, PPIAL4C, PPA1, MRPL57, ALDOA, CACNB4, TXN,
TRIAP1, CFAP74, GTF2A1, ZBTB38, PCDHA13, SYNE2, OGT, SEM1, RPS27, RPS16, NPIPA8, LRR1, NDUFS3, RIC1, ISCA2, PCYT2, ISY1, KIF20A, ATAD3C, ANKRD20A1, TM2D2, VPS35, ZNFX1, PSMG3, SCFD1,
KLRC4-KLRK1, POLR2J3, SURF1, YWHAZ, FAM13B, ZNF705G, ZRSR2, UBE2G2, PCYT1A, CLSPN, SUPT5H, NAT10, PFDN4, NAA10, NLE1, RPS19, SPATA31A6, NOL6, ARPC4, TFB1M, CSTF1, NBPF20, LYZ, SON, PTPN23,
CHD2, MRPS31, PSMB1, POLR2C, COG5, KAT8, MRPS25, PSMD7, ABCA13, PGM3, HNRNPK, PRR20C, DLG5, HNRNPH1, SGCB, CFLAR, DHPS, SLC25A51, MCM6, NGLY1, LIN52, PHB1, LCE2D, NOP9, FTSJ3,
DCAF1, RPE, AK7, CIP2A, BRD4, CAPS2, ARHGAP1, PDS5B, PSMD12, ZNF431, BUB1B, FERRY3, BTF3, INTS8, TWNK, OR11H2, CLNS1A, DGKH, CNOT1, CENPN, STK11, FBL, PDAP1, DARS2, GML,
DMRTB1, WDR70, GAK, DDX6, NUDT4, SF1, TOMM20, COASY, SS18L2, ASPM, ASCC3, GPN1, HDGF, CHCHD4, ATP5F1C, PDCD10, MRPL41, BCAS2, UBE2M, APPBP2, SUV39H1, ARPC1A, CFHR1, USP17L18, MEI4,
SFXN4, POLR2D, DRD1, ZNF572, LETM1, CCNL1, VPS45, PPM1N, ZNF45, TONSL, MTCP1, CDC40, RPAP3, CDC27, GINS4, VPS52, COPB2, MRPL52, NOL12, NPIPB6, NOC4L, DARS1, RPL36AL, AP4S1, DBF4,
RPL18A, NOLC1, THOC3, AARS1, ATXN10, ATRIP, GTPBP8, GFPT1, KRR1, RFC5, CDC16, CD300LD-AS1, TEDC2, ATP6V1C1, IL17RD, TAF1C, PSMD4, CDC5L, BMAL1, LSM8, IP6K2, CHURC1-FNTB, TELO2, LRRC10, MTBP,
PIGY, DAP3, ABCE1, NDUFA8, ARF4, XRCC2, TBP, SLC25A33, ZNF781, KIF2A, IQCB1, PUS1, GARS1, GEMIN6, HSPA14, ANAPC16, UXT, DENND2C, KIF2C, DPYSL3, RPS10, TBC1D26, FEN1, GLRX5, UBTF,
PHAX, OR2M7, WDR77, MAD2L1, GYPE, RCE1, WDR36, SHQ1, ACTR5, GATB, ALYREF, KPNA4, URM1, TPR, CRK, NEK2, LMNTD1, HAUS6, RBM26, GOLGA5, CINP, CCDC39, SNAPC5, RPEL1, TLR4,
FBXL6, WAC, EEF2, TEX10, CENPK, ARHGEF7, ETV3L, PCDHGA12, HS2ST1, LARS2, INO80D, NDUFB6, RPS14, BBS12, TRIM61, TMEM131, UTP15, MCM5, ENO1, P2RY12, PARD6B, C1orf141, TBC1D3, LAS1L, OR4A5,
B3GAT3, SPCS3, NUP93, IL24, SELENOO, TIPIN, MAU2, SNAPC1, USP8, EXT1, POLR2K, TMEM41A, PCBP2, SPATA17, BTBD2, CCT3, MRPS28, GOLGA6A, CHORDC1, VPS29, ALG1L2, EIF1AD, RACK1, GOLGA6L10, ITLN2,
CKS1B, MRPL13, RBIS, WDR18, RAF1, CCL5, BOP1, VPS13A, CMC4, SEC22B, PNPT1, VPS54, TAF6L, RAD1, VPS36, POLA2, RRM2, RWDD2B, PGK1, MFSD11, TBC1D32, TTC4, RPL23, ERCC6L2, GUK1,
CHCHD1, CENPA, SKP1, ANKRD20A4P, RFT1, CYB5B, BCL9L, TRAPPC9, AAMP, HMCN1, UROD, SYCP3, DNM2, SNRNP25, EXOSC10, SEC62, CYB5R4, INCENP, LCMT1, MTG2, OST4, CENPE, SDHD, SLC35F5, RAD51C,
SPRR2B, PRPF19, LRRC37A3, TXNL4B, UBA5, PSMD2, CHI3L2, SPDYE6, ESCO2, MPHOSPH10, CKAP5, RPL3, EAPP, OFD1, INTS6, C8orf48, SPTLC1, LIN9, DDX20, ATP5MF, CFAP91, BLOC1S1, PPIAL4F, REV3L, FOXD3,
SSX4, H2BC21, KANSL1, WDR1, ABT1, NDUFAF1, COX6C, PMPCA, FXYD1, MEAF6, NDUFB8, CASS4, JCHAIN, USP17L15, MIX23, INTS7, MRPS10, TIMELESS, MBTD1, ZNG1E, SLC25A40, CANX, HAUS2, LRRC4C, NELFCD,
UTP25, FARS2, FCF1, ATG5, IL17RB, SMC4, HAPSTR1, RPP40, NAA35, TPM3, WSB1, ARFRP1, SLC38A6, ACSL3, CDC50A, CCNA2, ZNG1F, LSM11, EIF3A, MIS18BP1, PSMC2, WEE1, MXRA7, PPIL1, MBD3L5,
PAFAH1B1, SEMG1, NegCtrl, RALGPS2, MRM1, C1D, HNRNPA2B1, RMND1, OPA1, PSMB5, MED19, NKTR, EIPR1, PCNA, PLCL2, NHEJ1, USPL1, COPB1, RPN1, AIDA, DDX55, PSMA2, LY75, SAP30BP, BLM,
CCDC152, CCDC57, SRSF9, GLE1, NBPF8, NFAT5, PSMD3, CCDC28A-AS1, CTAGE8, KMT5A, ZNF460, PIK3C3, VEZT, RPS24, MARK2, CHD7, NUDCD3, COIL, FGFR1OP2, GOLGA6L4, UBASH3A, EMC3, ANP32E, MOCS3, LINC02909,
SSU72, USP1, HMGCS1, CTNNBL1, PRRG3, SNUPN, KANSL2, LRRIQ3, PEA15, SLCO2A1, C5orf15, EXOSC6, CCNH, RBBP4, DCTN5, CETN2, UBE2N, KHDC4, TBCC, TRNT1, BBOF1, NIP7, LYPLAL1, CNBP, ORC3,
DEPDC4, ZNF682, RIOK1, MRPS7, BCCIP, DUOX1, XRN2, QRSL1, MRPS22, TASOR, ACTR8, WDR33, CCS, NOL10, DDX51, RPL5, ATP5MC1, ANKRD49, PREB, GRSF1, OR7E24, RPUSD3, CYP1A1, RRS1, PRKACA,
RMP64, DDX18, TBC1D20, DNAJC8, DCAF7, RPS11, SUMO1, TOP1, PEX5L, LAMA1, OR2T27, ENTPD6, SPDYE2B, SBNO1, VMA21, RPS17, MRPL27, WDR3, GAN, ATP5PO, DCAF10, UFSP2, XRN1, PEX3, DDX11,
SEC61A1, MRPL24, WDR75, NUP214, GRIA2, TICRR, TAF1D, MVK, DNAJB7, LAMTOR5, CHST2, ENY2, CCDC90B, MLF1, SRFBP1, MRPL36, H2BC15, CIRSR, POP5, COPA, ANAPC15, UBQLNL, BUD23, GABPA, PRELID3B,
CNTLN, TMEM184C, CNKSR2, ELOB, EEF1A1, LRPPRC, USP16, TNPO3, A2ML1, FASN, COQ2, ENSA, SCO1, PPP2R5C, NDUFB11, INTS1, RPL23A, GFER, POLR1G, RPL37, FBXW2, TSLIG1, TAF7, PSMB4, LSM3,
EIF2B3, PPP3CB, MED27, BAZ2B, DDB1, NPIPA1, EFHC2, PRPF39, SDE2, WBP11, EIF3E, LUC7L3, PPIAL4G, ATP6AP1, TRMT10C, ANAPC2, ALG8, YRDC, LIPI, GNA13, RNMT, FBXW7, PPP1R7, MED28, ACACA,
PTPN11, SLC2A12, NXPH1, S100A14, ZFP36L1, MRPL39, OR6M1, HNRNPA0, NUP85, GTPBP10, ACTR2, SUZ12, MCM2, NDUFB3, GNL2, FAU, GATC, GSPT1, PSMG4, MNAT1, NDOR1, MRPL34, DROSHA, MAD2L2, SNU13,
RPL13, ODR4, ATP2A2, TUBGCP4, ATP5PF, ATP5F1E, PPP2R5E, CAPZB, DRAP1, POLR3E, FOXD4L3, NR2C2, UNC50, XPO5, NGDN, PISD, CEP295, DGUOK, MRPS5, PRIM2, SEC61G, ZNF410, BRK1, PWP1, TMED10,
SNRNP27, GAPDH, LIPT1, MRPS14, USP17L25, PPM1D, UBE2L3, OR6C74, NSF, PSTK, KNL1, TMEM89, SLC10A5, RNF133, NPIPA3, CDC26, GABRG3, PLRG1, BNC1, KNTC1, USP17L28, DOHH, VBP1, WDR7, MED17,
GABPB1, KIF23, TRAF2, COX5A, EZH2, ELAVL1, TP53RK, SEC14L1, ZSWIM3, MAGEA12, NME1, ZNF705A, GEMIN5, POLE3, NCAPH2, RPS12, RIC8A, SLC25A3, NBPF9, PMM2, SPMIP2, PTPDC1, FLRT2, FOXD4L6, GTF3C5,
ABRA, AKIRIN2, SRSF11, POLR3C, ZNF286A, CSE1L, MARCHF4, RAB21, VPS51, GPX8, BRCA1, PGD, TYW1, SNW1, EFCAB11, SCT, MC4R, UBE2E3, AZI2, LRRC40, AUP1, NAA25, SUPT16H, PHF7, SEH1L,
CYB5D2, OCRL, SEMA3E, FASTKD5, HIRA, TBC1D3F, SMARCA5, LDLR, NDUFC2, DNM1L, ABHD17A, HYDIN, DEFB130A, WDR5, CGB8, PRKAB1, ASH2L, COA8, TMA16, MED31, COXFA4, ATRX, DSN1, MSH4, MAP7D3,
PRAMEF5, SULT1B1, VPS9D1, EIF3M, CDK11B, KIF26B, URB1, RPL4, SGMS1, TCEAL2, VHL, TM2D1, PRR14L, HADH, PMF1-BGLAP, OR2B6, OR10G9, ARL2, FAM185A, MR1, SNRK, MTERF4, ERICH1, HHAT, CDRT15P3,
TXK, TTF1, TBC1D14, MAP3K1, PGAM1, ACP3, COX16, CRNKL1, OR6N2, NDUFA1, MKRN2OS, ZNF814, NAF1, F8A1, H2AC19, HAGHL, CASK, ABCD3, INTS9, POLD1, MICU3, RBFA, NOP10, CAPRIN2, DPH5,
S100A11, TARS1, TSACC, PFN1, NegCtrlIntron

Screen: Increased sensitivity to drug in WM1361A, Trametinib 0.02 nM
KO of the hit gene results in decreased proliferation in low dose trametinib
Cells: WM1361A (Melanoma Cell Line)
Setup: Drug Exposure, 52 Days, Trametinib 0.02 nM
Phenotype: response to chemicals
